SBK1
Homo sapiens, Harmonizome dataset LINCS L1000 CMAP CRISPR Knockout Consensus Signatures

SH3 domain binding kinase 1.  (NCBI Entrez Gene Database, 388228)

Link: https://ncbi.nlm.nih.gov/gene/388228
Set type: gene perturbation
Association: gene-gene associations by differential expression of gene A following perturbation of gene B
Measurement: gene expression by L1000 assay

Increased expression (249):
BCHE, ENO2, GSTA4, POLG2, PLA2G2A, HOPX, FSTL1, SNX11, TFF3, CBX1, PMP22, CASP2, SERPINB9, PLTP, CASP10, ALDH1A2, C1QB, DAPK1, CBS, RHOA, MAOA, COLEC12, KANK2, HSD11B1, HOXB7,
HPGD, LAMA4, FASN, ENPP2, CAV1, KDM5D, PTCH1, TMEM176B, CD99, LGR5, FLOT1, RNASE1, SPINK2, IGFBP2, MMP12, MAGEA3, ISLR, TRAPPC3, IL2RB, SERPINF1, PALLD, PBX3, AKT1, FCER1G, SFTPB,
TDO2, IGFBP5, PLCB3, SLIT2, ACACA, SYNGR3, HEATR1, MS4A6A, ADCY7, SFTPC, C1S, CMAHP, PGAM1, RARRES2, SRSF1, FGL2, LPCAT1, GZMA, RAPSN, MSX1, HSD17B4, C1R, CYP26B1, ECI2, MS4A4A,
COL6A2, ELOVL5, USP32P2, AEBP1, PRDX1, MCM3, TNFSF4, NRN1, CD14, HPR, PFKL, AMACR, CYP2C9, HOXB6, HNRNPL, SRC, EIF1AY, ACADVL, C1QA, CALCA, PDLIM1, TUBB2A, FERMT2, MPDZ, SREBF1,
LMNB1, TGM2, ALDH3A2, LAPTM4B, PDGFRA, MKNK1, GPATCH8, CDO1, COL4A2, PGC, TENM1, COL3A1, POLR2L, AP1S2, CD81, UGT2B17, DYNC1H1, SPARCL1, CD163, CCL13, SERPINB6, CDK5RAP3, NCOR2, FCGBP, CFHR4,
IL13RA2, DPYD, VKORC1, UCHL1, AHCYL2, CCL4, S100B, NTS, COPS7A, MED13, COL4A5, ACTB, SPTBN1, SLCO2B1, JAG2, HPF1, EXTL2, SLC25A1, CPS1, CYP3A4, F13A1, MYCBP, GCLC, FGG, SDC3,
HOXB2, DEGS1, SYBU, CD8A, ZBTB35, A2M, NFAT5, ID2, CX3CR1, OGT, SLCO1B3, GTF2H2B, SNX10, RERE, NNT, C4BPA, MAGEA12, TIMELESS, CYP2C8, PGGHG, PRF1, EZH2, UBE3C, YWHAH, VSIG4,
SSH1, FZD2, POLA1, DHFR, CYP1A2, FCGR2A, SFTPA2, KRT1, CCNB1, CCR1, HILPDA, JCHAIN, CAMK1, MACF1, LMNB2, CPM, PIR, SLC29A1, AGR2, GRAMD4, CFH, SPRY1, TCTA, SLC25A11, ZNF589,
SLAMF1, PROS1, TMEM14A, F2R, REG3A, PRKDC, ABCA8, REC8, TRIB2, MGST3, CDK6, COL5A1, ITM2A, POP5, JAM3, LRP4, SLC39A6, ADORA2B, SDHAF3, ADA, FCER2, ANXA6, RBM6, ZEB2, LRP1,
GZMH, COL5A2, TMSB15A, CMTR1, IMPA2, NAGA, SNRNP40, SUV39H1, SEMA4D, SLC27A5, RGN, KCNN2, PNISR, PYGL, ITGB2, SCRG1, RBM4B, HMGB3, AKAP7, EGLN3, DNM1, BATF3, CSAD, ITGAL

Decreased expression (250):
LTF, S100P, LCN2, H1-0, CRISP3, CXCL12, ELANE, TCN1, MS4A3, SERPINA1, KRT23, DEFA4, CA2, KRT19, EPCAM, NPTX2, HBD, TM4SF1, TACSTD2, FGF13, SLC38A1, CEACAM8, PEG10, GALNT3, MKNK2,
CCL20, S100A8, TSPYL5, ALOX5, CAMP, DKK1, HSPA1A, MGAM, SGCE, GOT1, SH3YL1, SLC4A1, PLIN2, TNNT1, ZNF91, PDZK1IP1, PDCD4, BPI, SNCA, MPO, ARNT2, GABRP, LGALS3, CHST15, IDH2,
DLK1, ISG20, PLK2, YME1L1, PIK3IP1, SPINT1, ANO10, AHSP, POLR2I, TFRC, PRG2, SOX9, ANXA3, GYG1, CDH13, EEF1A2, CXCL8, IDI1, MAP1LC3B, LXN, SUPV3L1, BID, ALAS2, CFB, PEG3,
CLDN10, G0S2, RGCC, CEACAM1, PROM1, SGK1, RTN2, CPE, CX3CL1, ARMCX1, LAMA3, CSTA, NGRN, STON1, CDC42, MB, WWC1, JAG1, TNNI2, EMX2, RRAGD, TNNC2, TRIM29, PPIF, PTK2,
TM9SF3, TNIP1, PPM1H, ATF3, SLC35A3, FZD6, GHITM, MMP9, SDC4, CRABP2, PPP1R16B, IRAK3, MMP8, ZDHHC6, LRP2, AZU1, SCGB2A1, GOLT1B, TTN, TRPS1, OSER1, GALNT14, EIF3H, SLC18A1, CHD7,
ATP6V0B, ZHX2, SFRP1, UCP2, KRT15, CEMIP, CAB39, PAX5, SVIL, EVI2A, SERPINA3, PCLO, CYB5R2, GAPDH, ADD3, SLC2A5, MYL11, TBC1D9, MYL1, MOSPD1, TCL1A, DYNLT3, CD40, ACAA1, ROBO1,
ITGAV, TGFA, UBE2B, IFIT3, GNAS, CLIC5, CEP15, PLEKHF2, PHLDA1, MT1F, LYZ, EIF5, ARF4, TIMM9, ETF1, CD74, MYBPC1, KRT7, PPP2R3C, GPX7, SLPI, TUBA4A, CLC, CSF3R, IL1R1,
SLCO3A1, RIPK2, MIR22HG, VTCN1, KRT5, CRYBG1, PRTN3, TNNI1, SUSD4, KLHL21, ANAPC13, RBM34, ABAT, ERP44, WASHC4, RSL1D1, PARP12, MYH2, CDV3, HOMER1, CXCL1, LYL1, ASNS, DACH1, KARS1,
INPP5A, RETN, CNIH1, PELI1, HMGCS2, ACTA1, GUCY2C, WIPI1, MICAL2, SP100, EXOSC4, IFIT1, ADI1, CSRP3, ARHGEF3, DUSP3, CKM, IQCK, TNFAIP6, HEY1, RAP1GAP2, SERP1, DAXX, SHOC2, GSTM3,
KCNJ15, ATP2A1, RYBP, KCNJ16, BTBD1, SH3GLB1, PRPF4, IFRD1, TAP1, BLNK, RGS13, RAB5IF, CAVIN3, YPEL5, TNFAIP3, MT1HL1, ITGB1BP1, HAT1, SLC30A1, RND3, PGLYRP1, KLHL41, MPC1, MYBPC2, CYB5R4
